Gene set: CPC010 A549 6H-8-{[2-oxo-2-(1-pyrrolidinyl)ethyl]thio}quinoline-10.0
Species: Homo sapiens
Database: Enrichr library LINCS L1000 Chem Pert
Set type: genes differentially expressed after treatment with a drug or compound
Resource: https://clue.io/

Up-regulated or higher (108):
AAGAB, ADAM12, ADH5, ADRB3, ALDOC, ALOX15, ALOX5AP, ANKRA2, ANP32A, AOC2, AP1M2, ARHGAP28, ASRGL1, AVPR2, BABAM2, BAP1, BMP3, C11orf71, C2CD5, C6orf47, CACNA1G, CALU, CAP2, CCDC106, CCDC59,
CD3G, CD4, CD40, CDC45, CDH3, CDHR1, CHRNA9, CLDN7, CRELD2, CRY2, CSNK1A1, CTBP2, CYP3A43, DBP, DDX3X, DDX60, DHX30, DICER1, DLEC1, DNAJC2, DUSP3, EDA, ELAVL1, EP400, ERBB3,
ERLIN1, ETV3, FBXL12, FMO2, FN1, G3BP1, GNL2, GPAA1, GPX1, GPX3, H3C8, HBS1L, HEMK1, HIC2, IFNA2, IGHM, IL17RC, JPT2, KAZALD1, KAZN, KRT4, KRT5, LAMB4, LARP1, LHPP,
MAGOHB, MELK, NFKBIE, NOX4, NPEPL1, NQO2, OR10J1, PAIP1, PHKB, PODNL1, PPP1CC, PRCP, PTK2B, PTPN21, QTGAL, RASGRP2, REEP4, RNH1, RPA1, SGF29, SLC25A13, SOX11, SPEN, SPICE1, ST6GAL1,
STIMATE, SYK, TAF4, TRIM13, UBE2C, UBQLN2, WASHC4, YJU2

Down-regulated or lower (71):
DFFB PPP2R5A BGN FASTKD1 GNG5 BBIP1 NRIP3 CAPN1 ABCE1 CD27 AP3S2 HNF4A LRFN4 CXCL2 CDC14B AJAP1 HROB ATP2B1 PAGR1 CCKBR CACNA1I HUS1 AHNAK TMEM230 ARHGAP19
ARHGAP22 IL13RA1 POU3F2 LIG1 ABHD5 DUSP26 ARHGAP33 HLA-DRA BBS4 CDK16 KLF3-AS1 GPRASP3 HBB HESX1 GTF2E2 HCG4B ADRA1A MIA SNX11 ZKSCAN4 FUBP1 ASCL1 HUNK AK2 IPO7
BLOC1S1 AKAP13 ACSBG1 CHST3 GBX2 IFT81 TMEM165 ARHGEF2 CLN5 DCAF8 ASMT RPN1 NRG1 GJD2 ZNF500 ADSL COCH APMAP FEZ2 GCAT OGDH
